Organism: Homo sapiens
Source: Harmonizome dataset LINCS L1000 CMAP Signatures of Differentially Expressed Genes for Small Molecules
Set type: small molecule perturbation
Association: gene-small molecule associations by differential expression of gene following small molecule perturbation
Measurement: gene expression by L1000 assay

Increased expression (35):
1060P11.3, ATF3, CA2, CCL2, CCN1, CDH19, CLC, CRABP2, EFEMP1, EGR1, FOSL1, GADD45A, GBP2, GLIPR1, GPM6B, GPRC5A, H2AC6, HBEGF, HMGCS2, HOXB7, IGFBP5, ITPRID2, MYOF, PHLDA1, RBM34,
SDC2, SERPINE1, SLC39A14, TMEM158, TMEM47, UGDH, USP6NL, XIST, ZFP36L1, ZMAT3

Decreased expression (38):
- ADH1B (alcohol dehydrogenase 1B (class I), beta polypeptide)
- ADRB2 (adrenoceptor beta 2)
- AKR1C1 (aldo-keto reductase family 1 member C1)
- AKR1C2 (aldo-keto reductase family 1 member C2)
- ASRGL1 (asparaginase and isoaspartyl peptidase 1)
- ATP5F1D (ATP synthase F1 subunit delta)
- CCNF (cyclin F)
- CDK1 (cyclin dependent kinase 1)
- CES1 (carboxylesterase 1)
- CKS2 (CDC28 protein kinase regulatory subunit 2)
- CLEC2B (C-type lectin domain family 2 member B)
- CRIP1 (cysteine rich protein 1)
- CYBA (cytochrome b-245 alpha chain)
- DNM1L (dynamin 1L)
- E2F2 (E2F transcription factor 2)
- EGFL6 (EGF like domain multiple 6)
- EIF1AY (eukaryotic translation initiation factor 1A Y-linked)
- EMX2 (empty spiracles homeobox 2)
- ENPP2 (ectonucleotide pyrophosphatase/phosphodiesterase 2)
- HMGB3 (high mobility group box 3)
- IFITM1 (interferon induced transmembrane protein 1)
- KAZN (kazrin, periplakin interacting protein)
- KCTD12 (potassium channel tetramerization domain containing 12)
- LAMP5 (lysosome associated membrane protein 5)
- LYVE1 (lymphatic vessel endothelial hyaluronan receptor 1)
- MMP12 (matrix metallopeptidase 12)
- NPY (neuropeptide Y)
- NREP (neuronal regeneration related protein)
- PLA2G2A (phospholipase A2 group IIA)
- POLR2L (RNA polymerase II, I and III subunit L)
- SATB1 (SATB homeobox 1)
- SERPINF1 (serpin family F member 1)
- SINHCAF (SIN3-HDAC complex associated factor)
- SMYD2 (SET and MYND domain containing 2)
- SPINT2 (serine peptidase inhibitor, Kunitz type 2)
- SRGN (serglycin)
- STAT1 (signal transducer and activator of transcription 1)
- WFDC2 (WAP four-disulfide core domain 2)

Gene list: BRD-K90382497_GW-843682X_A549_24_h_1.11_um
